CPC014 MCF7 6H-s2001-10.0
Homo sapiens, Enrichr library LINCS L1000 Chem Pert

Set type: genes differentially expressed after treatment with a drug or compound
Resource: https://clue.io/

Up-regulated or higher (9):
PRDM16, ABCC8, ACKR4, AASS, CEP104, ZNF862, GRID2, MARS1, LSM14A

Down-regulated or lower (6):
- ITCH (itchy E3 ubiquitin protein ligase)
- CD44 (CD44 molecule (IN blood group))
- ARHGAP33 (Rho GTPase activating protein 33)
- EN1 (engrailed homeobox 1)
- ARHGAP35 (Rho GTPase activating protein 35)
- LHCGR (luteinizing hormone/choriogonadotropin receptor)
